Organism: Homo sapiens
Source: Enrichr library LINCS L1000 Chem Pert
Set type: genes differentially expressed after treatment with a drug or compound
Resource: https://clue.io/

Up-regulated or higher (92):
- AAK1 (AP2 associated kinase 1)
- ABCA1 (ATP binding cassette subfamily A member 1)
- ACVR1 (activin A receptor type 1)
- ADGRL4 (adhesion G protein-coupled receptor L4)
- ADH5 (alcohol dehydrogenase 5 (class III), chi polypeptide)
- AKAP13 (A-kinase anchoring protein 13)
- AMELY (amelogenin Y-linked)
- AMOT (angiomotin)
- ANGEL2 (angel homolog 2)
- APC2 (APC regulator of Wnt signaling pathway 2)
- ARMH3 (armadillo like helical domain containing 3)
- ASCL1 (achaete-scute family bHLH transcription factor 1)
- ASMT (acetylserotonin O-methyltransferase)
- ATP2B1 (ATPase plasma membrane Ca2+ transporting 1)
- B9D2 (B9 domain containing 2)
- BIRC2 (baculoviral IAP repeat containing 2)
- BTF3P11 (basic transcription factor 3 pseudogene 11)
- C2CD5 (C2 calcium dependent domain containing 5)
- CA3 (carbonic anhydrase 3)
- CALD1 (caldesmon 1)
- CAMK2B (calcium/calmodulin dependent protein kinase II beta)
- CAPN10 (calpain 10)
- CBX8 (chromobox 8)
- CD40 (CD40 molecule)
- CD55 (CD55 molecule (Cromer blood group))
- CD68 (CD68 molecule)
- CDKN2D (cyclin dependent kinase inhibitor 2D)
- CEP83 (centrosomal protein 83)
- CTRB2 (chymotrypsinogen B2)
- DAG1 (dystroglycan 1)
- DDB2 (damage specific DNA binding protein 2)
- DGCR6L (DiGeorge syndrome critical region gene 6 like)
- DHTKD1 (dehydrogenase E1 and transketolase domain containing 1)
- DNAH3 (dynein axonemal heavy chain 3)
- DNTTIP2 (deoxynucleotidyltransferase terminal interacting protein 2)
- DTX2 (deltex E3 ubiquitin ligase 2)
- DUSP4 (dual specificity phosphatase 4)
- EIF4B (eukaryotic translation initiation factor 4B)
- ELK1 (ETS transcription factor ELK1)
- ELP4 (elongator acetyltransferase complex subunit 4)
- EMG1 (EMG1 N1-specific pseudouridine methyltransferase)
- FBXO24 (F-box protein 24)
- FRS2 (fibroblast growth factor receptor substrate 2)
- FRZB (frizzled related protein)
- FZD9 (frizzled class receptor 9)
- GHR (growth hormone receptor)
- GJD2 (gap junction protein delta 2)
- GNL3L (G protein nucleolar 3 like)
- GRID2 (glutamate ionotropic receptor delta type subunit 2)
- GRN (granulin precursor)
- GTF2H3 (general transcription factor IIH subunit 3)
- GUF1 (GTP binding elongation factor GUF1)
- HERC5 (HECT and RLD domain containing E3 ubiquitin protein ligase 5)
- HNRNPA3 (heterogeneous nuclear ribonucleoprotein A3)
- HSPA1A (heat shock protein family A (Hsp70) member 1A)
- HSPA1L (heat shock protein family A (Hsp70) member 1 like)
- IFNGR1 (interferon gamma receptor 1)
- IFNW1 (interferon omega 1)
- IGHM (immunoglobulin heavy constant mu)
- IL22RA1 (interleukin 22 receptor subunit alpha 1)
- INF2 (inverted formin 2)
- ING1 (inhibitor of growth family member 1)
- ITCH (itchy E3 ubiquitin protein ligase)
- JUN (Jun proto-oncogene, AP-1 transcription factor subunit)
- KBTBD11 (kelch repeat and BTB domain containing 11)
- KBTBD2 (kelch repeat and BTB domain containing 2)
- KLHL20 (kelch like family member 20)
- LIG3 (DNA ligase 3)
- MAP2K2 (mitogen-activated protein kinase kinase 2)
- MBNL2 (muscleblind like splicing regulator 2)
- MEIS3P1 (Meis homeobox 3 pseudogene 1)
- MTMR7 (myotubularin related protein 7)
- NBR1 (NBR1 autophagy cargo receptor)
- NCR3 (natural cytotoxicity triggering receptor 3)
- NKAPD1 (NKAP domain containing 1)
- NOSIP (nitric oxide synthase interacting protein)
- PCBD1 (pterin-4 alpha-carbinolamine dehydratase 1)
- PLPBP (pyridoxal phosphate binding protein)
- PPP1R17 (protein phosphatase 1 regulatory subunit 17)
- REEP4 (receptor accessory protein 4)
- SGF29 (SAGA complex associated factor 29)
- SNCA (synuclein alpha)
- STX1A (syntaxin 1A)
- TCP10L (t-complex 10 like)
- TCP11L1 (t-complex 11 like 1)
- TENT4A (terminal nucleotidyltransferase 4A)
- TERF2IP (TERF2 interacting protein)
- TGM2 (transglutaminase 2)
- TLCD3A (TLC domain containing 3A)
- TP53 (tumor protein p53)
- ZKSCAN5 (zinc finger with KRAB and SCAN domains 5)
- ZWILCH (zwilch kinetochore protein)

Down-regulated or lower (27):
- SESN1 (sestrin 1)
- CACNA1I (calcium voltage-gated channel subunit alpha1 I)
- ANXA5 (annexin A5)
- ADCK2 (aarF domain containing kinase 2)
- NOP14-AS1 (NOP14 antisense RNA 1)
- ARHGAP26 (Rho GTPase activating protein 26)
- NR0B2 (nuclear receptor subfamily 0 group B member 2)
- ZMIZ1 (zinc finger MIZ-type containing 1)
- ALOX5 (arachidonate 5-lipoxygenase)
- PAXBP1 (PAX3 and PAX7 binding protein 1)
- CDK16 (cyclin dependent kinase 16)
- DPF2 (double PHD fingers 2)
- AURKA (aurora kinase A)
- EIF4EBP1 (eukaryotic translation initiation factor 4E binding protein 1)
- ATP6V1D (ATPase H+ transporting V1 subunit D)
- C6orf62 (chromosome 6 open reading frame 62)
- P4HA2 (prolyl 4-hydroxylase subunit alpha 2)
- EPB41L1 (erythrocyte membrane protein band 4.1 like 1)
- FBN1 (fibrillin 1)
- DEXI (Dexi homolog)
- ABCG4 (ATP binding cassette subfamily G member 4)
- AKR1A1 (aldo-keto reductase family 1 member A1)
- RRS1 (regulator of ribosome synthesis 1)
- ASMTL-AS1 (ASMTL antisense RNA 1)
- CEP85 (centrosomal protein 85)
- FKBP4 (FKBP prolyl isomerase 4)
- TSPAN4 (tetraspanin 4)

Gene set: CPC016 A549 24H-hinokitiol-10.0
